Organism: Homo sapiens
Source: Harmonizome dataset CM4AI KOLF21J CRISPRi Gene Perturbation Atlas
Set type: gene perturbation
Association: gene-gene perturbation associations by differential expression of gene A following perturbation of gene B
Measurement: gene expression by RNA-seq

Increased expression (254):
S100A2, PPP1R3G, YIPF7, ITGB7, SOHLH1, MYH15, ADGB, ISL1, RFPL2, PTGER2, TRIM74, RHAG, EMP1, STARD6, GFAP, PLIN4, SMIM41, NPAS4, DMRTB1, CCDC83, PCDHGA11, HRH1, IL26, MRC1, TMEM238L,
FGD2, TMEM235, ZC3H11B, HNF4A, MUC6, PAX7, PAX3, PRODH2, WDR87, NAPSA, PTH2, DNAJC5G, CCL5, RRAD, ZNF491, LYVE1, SP6, THSD1, MYO1A, HBD, COL15A1, SPAG8, GMNC, TTPA, CELA1,
SLC28A3, MUC16, BSX, TRPV5, SPRR1B, PLXNB3, NUGGC, RSPO1, MAS1, P2RY2, COXFA4L3, ERVW-1, DDC, OTOS, PCDHGA9, GPR33, LOC107986837, RD3, TBC1D3B, C1QTNF9B, TEX46, CLEC20A, IHO1, SPMIP11, SPMIP10,
EPCIP, FAM240A, C17orf113, ZNF593OS, C20orf204, H4C14, LHFPL7, TNFSF8, SPATA25, GDF10, AWAT2, TLR3, HAPLN2, TRIM67, MAGEB1, CD300LG, LIPC, SLC22A11, SLAMF1, MYOC, INSRR, KHDC1L, HTR3C, OR7D2, RNF183,
ASIC3, LRRC71, FGFBP2, C6, UTS2, ACR, CYP4A22, CDHR5, DSC1, CLEC7A, SMYD1, P2RX2, SIRPD, CHRNA1, ACKR1, MAEL, NUTM2F, LY9, GPR61, RGS8, POTEF, PXT1, KCNN4, ENTPD3, SHOX2,
SOWAHA, SDE2, KLF2, SLC7A9, MKRN3, BPIFB4, PRF1, APOD, SLC25A52, HGFAC, AQP6, KCNF1, CBX8, DEFB134, GLT6D1, PAGE2B, PHGR1, SAGE1, GJC2, PGPEP1L, TMEM52B, PASD1, ZNF831, GGN, IL33,
SERPINC1, SERPINB2, FCAR, DSPP, LRRC74B, CHST5, APOL5, APOL3, CYP2W1, TSPAN19, FOXS1, MYADML2, TMEM45B, ST3GAL2, BOLL, PFKFB1, LHX6, NFS1, PBX3, OPRM1, DRD3, MRC2, HNRNPA2B1, GRID2, F12,
EXOC6B, APBA2, PNPT1, MEGF6, MEX3C, LBH, PCNX2, CCDC138, LRFN2, SCYL1, DCTN2, CHN2, IMMP2L, KLHL10, CCDC18, NDE1, RAB28, SCN10A, IRF4, DTNA, H2AC20, RSL1D1, HTR7, ERVK3-1, RIMS2,
SLC6A17, PAPLN, EXTL3, ADCY2, CHRNG, DCAF12L2, TRPM2, MTMR3, AMPD3, DEPDC1B, C1QTNF1, ZNF345, DSCAM, RGS2, AP3S1, ZNF362, SLC27A2, FAM204A, JMJD1C, DORIP1, SMIM8, CUL5, ACLY, PIP5K1B, RUNX2,
DSEL, MIOS, ARHGAP28, RFXAP, ZNF329, SANBR, TXLNB, EGFLAM, ATG3, UGT8, NLGN1, PDZRN3, C2CD3, TSPAN9, RIMKLB, TRPC4, ZNF569, HELB, TENM2, ATP11C, LINGO2, EDA, CCNH, GRAMD1A, FREM1,
HABP4, BOLA2B, CUL3, LIPT2-AS1

Decreased expression (154):
LYPD1, TENT5D, TMEM31, BTLA, NLRC5, EPN3, TTC16, SULT2B1, NACAD, NLRC3, IRX4, PDZD7, TEX29, EVPL, CD38, SCGN, TRPC7, GABRD, BATF2, GPR75, CCER2, MYH13, ZMYND15, GPR162, NXPH3,
FGF9, ASCL5, AIPL1, NLRP6, RPL18, SNRNP48, GH2, ATP6V1G2, ADRB1, BSCL2, RIIAD1, LDHAL6A, DHH, CLDN9, MYH7B, DAW1, CSP2, SAMD5, SPICP3, SPMIP2, LGALS14, CATSPERT, MEP1B, CIROZ, ELAVL3,
ESPNL, CD200R1, MYL6B, MED24, TMX2, RPS15A, UGP2, PIGH, SMS, IARS2, GLRX5, SLC25A3, TSGA10IP, IKBKE, BOK, EPS15L1, NCAN, SELENOW, ZNF576, RPLP0, OLFML3, RFC1, HCN2, EYA4, NRBP1,
ARL9, CEACAM19, PMVK, SNX24, C14orf132, MEX3A, PTER, GPAT3, SRRM5, GP1BA, TMC8, MEOX2, HHAT, SLC6A16, FNDC4, PHGDH, ASH2L, VDAC3, GGTA1, RPS27, TRA2B, ZNF431, HINT1, SELENOF, C11orf86,
RPL28, VPS35, FTL, CCNE1, BTBD17, SUGT1, RPS6, TSHZ3, DCAF12L1, SLC1A5, CYP2F1, OAS3, SULT1A2, BARX1, ZCCHC10, CDC50B, KRTDAP, SLC6A8, CHEK2, AP1S1, NPL, AASDHPPT, TEX2, TRRAP, TM9SF1,
CD24, PRKAR2A, TMEM242, ASPHD1, COX6B2, TERF1, RABAC1, CIART, GGPS1, CD99, BIN3, COMMD6, RAN, DPH3, DUSP12, PIMREG, XRCC6, LMO2, RPL14, RUNDC3B, C1QBP, RPL37A, RUFY1, GLE1, ELFN1,
ARHGAP9, GCN1, MTMR1, RPL9

Gene set: NFE2L2
nuclear factor, erythroid 2-like 2. This gene encodes a transcription factor which is a member of a small family of basic leucine zipper (bZIP) proteins. The encoded transcription factor regulates genes which contain antioxidant response elements (ARE) in their promoters; many of these genes encode proteins involved in response to injury and inflammation which includes the production of free radicals. Multiple transcript variants encoding different isoforms have been found for this gene. [provided by RefSeq, Jan 2012] (NCBI Entrez Gene Database, 4780)
